Gene list: CPC004 HEPG2 6H-amiodarone hydrochloride-10.0
Species: Homo sapiens
Database: Enrichr library LINCS L1000 Chem Pert
Set type: genes differentially expressed after treatment with a drug or compound
Resource: https://clue.io/

Up-regulated or higher (37):
- ADH5 (alcohol dehydrogenase 5 (class III), chi polypeptide)
- DSG2 (desmoglein 2)
- ZSCAN16 (zinc finger and SCAN domain containing 16)
- ZNF84 (zinc finger protein 84)
- EBP (EBP cholestenol delta-isomerase)
- ASB4 (ankyrin repeat and SOCS box containing 4)
- ZNHIT1 (zinc finger HIT-type containing 1)
- GUF1 (GTP binding elongation factor GUF1)
- ZSCAN12 (zinc finger and SCAN domain containing 12)
- B4GALT1 (beta-1,4-galactosyltransferase 1)
- ZNF862 (zinc finger protein 862)
- GPAA1 (glycosylphosphatidylinositol anchor attachment 1)
- BID (BH3 interacting domain death agonist)
- ZYX (zyxin)
- BEST2 (bestrophin 2)
- ZNRF4 (zinc and ring finger 4)
- GNB5 (G protein subunit beta 5)
- ZZEF1 (zinc finger ZZ-type and EF-hand domain containing 1)
- GUCY1B2 (guanylate cyclase 1 soluble subunit beta 2 (pseudogene))
- PTPN12 (protein tyrosine phosphatase non-receptor type 12)
- ZNF839 (zinc finger protein 839)
- ERAP1 (endoplasmic reticulum aminopeptidase 1)
- DKC1 (dyskerin pseudouridine synthase 1)
- ZNF93 (zinc finger protein 93)
- ZP2 (zona pellucida glycoprotein 2)
- ITGB6 (integrin subunit beta 6)
- ACO2 (aconitase 2)
- ZPBP (zona pellucida binding protein)
- CAPN1 (calpain 1)
- ZRSR2 (zinc finger CCCH-type, RNA binding motif and serine/arginine rich 2)
- GATA1 (GATA binding protein 1)
- BBX (BBX high mobility group box domain containing)
- NAXD (NAD(P)HX dehydratase)
- TFDP1 (transcription factor Dp-1)
- DENR (density regulated re-initiation and release factor)
- POLR1HASP (POLR1H antisense, pseudogene)
- BORCS6 (BLOC-1 related complex subunit 6)

Down-regulated or lower (42):
AKAP13 AKT1 ALDH3A2 ALDH9A1 ANKRA2 ARID4B ASAH1 CALU CCKAR CDKN2D CNOT3 COPZ2 DLEC1 DTNA DTX2 EZH2 GRB7 HTR5A ID4 IFI44L IFT81 IGF2R IGFALS IGHMBP2 IMPG1
L1CAM LHX1 LSM14A MTCL1 MVB12B NOX4 NPR2 NR0B2 OR2W1 PHKA1 PRPF18 PRPF4 RBKS SLC27A3 SOS2 STMN1 TAFAZZIN
